# Cell-essential genes in SNU-1

Organism: Homo sapiens
Source: BioGRID ORCS
Library: Human CRISPR Library v.1.1 (CRISPRn, knockout, Cas9)
Format: Pool, negative selection
Genes scored: 17995
Analysis: BAGEL
Hit criterion: Score.1 (Bayes Factor) > 0.0
Study: Behan FM (2019), PMID 30971826

Genes with a Scaled Bayesian Factor (BF) greater than 0 were identified as fitness genes (hits) for this cell line in this CRISPR screen. The modified BAGEL analysis computed gene-level BFs by the sgRNAs by averaging them instead of summing them. A 5% FDR threshold was used.

Hits (1371):
RPL13, RPL12, RPL11, RGPD6, RBX1, RAN, PUF60, PSMC4, PSMB4, PSMA6, PRPF38A, PRPF31, PRPF19, PRELID1, PRAMEF6, PRAMEF5, PPAN, POLR2B, POLR2A, POLD1, PLK1, PHF5A, PHB2, PHB1, PCNA,
NPLOC4, NPIPA5, NOP58, SNU13, MFAP1, MAK16, LUC7L3, LCE1E, KRAS, KIF23, KIF11, IPO13, INCENP, IMP3, HSPE1, HSPA9, HSPA8, HNRNPL, HNRNPK, H2BC15, H2BC3, HEATR1, GTPBP4, FPGS, FAM86B1,
ESPL1, EIF6, EIF3B, EFTUD2, EEF2, EEF1A1, ECD, DTL, DNM2, DNAJC9, DHFR, DDX56, DARS1, CHMP4B, CDK4, CDK1, CDC7, CDC27, CDC16, CCND1, CAPZB, BCL2L2-PABPN1, AURKB, ATP6V1A, ATP6V0C,
ARIH1, ADSL, YRDC, YBX1, YARS1, XRCC6, XAB2, WDR43, USP7, USP39, USP17L5, UBTF, UBL5, UBE2M, UBE2I, UBA52, TUBB, TUBA1B, THOC2, TBC1D3F, SUPT16H, SRSF3, SRSF2, SRP54, SNRPG,
SNRPF, SNRPE, SNRPD3, SNRPA1, SLC7A1, SF3B5, SF3B3, SF3B6, SARS1, RSL24D1, RPS7, RPS5, RPS4X, RPS3, RPS28, RPS23, RPS20, RPS19, RPS18, RPS15A, RPS15, RPS12, RPS11, RPL8, RPL7,
RPL6, RPL5, RPL37A, RPL36, RPL34, RPL32, RPL31, RPL30, RPL3, RPL27A, RPL26, RPL23, RPL21, RPL19, RPL18A, RPL17, RPL15, MAD2L1, ERCC3, MYC, WDR33, TRIM37, CKAP5, ACTL6A, EIF3F,
SF3A3, DHX8, CCT6A, DHX9, SNRPD1, RGPD1, TSLIG1, VCP, LSM7, GINS1, RPS21, IARS1, RUVBL2, CDS2, ATP6V0D1, DHDDS, NARS1, TRMT112, NOP16, TIMM17A, RCC1, PSMA2, UBE2D3, DKC1, CSE1L,
CDC20, YPEL5, RPS8, RPF2, TSR2, EIF3D, CPSF3, RPA1, PAFAH1B1, MCM7, HMGCS1, COPS6, BIRC5, KAT8, TUBGCP4, SMU1, RACK1, MAD2L1BP, RPA3, RPP25L, UBIAD1, PPWD1, SF1, LSM2, TAF6,
OGT, CCNK, DDX54, TRAPPC3, SEC61A1, ISY1-RAB43, CCT3, MED11, RHEB, PRMT1, CHMP2A, RRM1, ACTR2, CARS1, POLR2C, CDT1, ABCE1, TOP2A, DDX21, TMED10, RBM39, MTHFD1, SUPT5H, PSMD2, SNW1,
GNL3, DHX37, SPC25, SART3, RANGAP1, RPL36A, CNOT3, POLR3B, TTC27, RBMX, SPC24, EIF4A3, CTDP1, VPS25, TICRR, ANKLE2, PSMC3, SRSF7, H2AC14, DDX5, POP5, FAU, SS18L2, LSM3, EIF4E,
ATP2A2, RBM17, POLR1F, PSMB5, NUP205, RPL10A, CSNK1A1, PAM16, COPB2, NUP133, PPIL2, UPF2, COPS5, RIOK2, GMPS, ARL2, PPP4C, YKT6, PFDN6, EIF3CL, RSL1D1, NAA50, EIF2B2, UTP18, SEH1L,
ELOB, PSMB3, CDC5L, CDC45, RPLP1, NOP56, H2BC7, UFD1, SNAP23, FNTB, PSMA1, MAT2A, LDB1, AFG3L2, PSMD11, RRS1, ERH, PPIL1, EIF1, GTF2E2, CDC23, TCP1, LSM5, DYNC1I2, PRPF8,
FNTA, TANGO6, GTF2A2, CHAF1A, PAK1IP1, NSL1, INTS11, POLR3H, TRERF1, NUTF2, RBM25, CWC22, PSMB2, AARS1, CDK9, POLR3A, POLR2F, LTO1, RPLP2, MDN1, PSMD3, DTYMK, U2AF2, LAS1L, DUT,
RPP38, IPO11, DDX27, SEC13, TRNT1, LSM4, DIMT1, SKP1, EIF4G1, CDC42, COPS8, RCL1, CFAP298, THOC3, LARS1, PSMA3, SAE1, HTATSF1, RRN3, AQR, NIFK, CLP1, RPSA, WBP11, ACTR10,
SF3B2, ALYREF, GSPT1, NEDD8, RPS29, U2SURP, EIF5A, TOP3A, IGBP1, RPS24, NIP7, SRSF1, NDUFC2-KCTD14, PSMD12, TOP1, PSMA7, KRTAP5-10, KRT86, TONSL, GINS2, SMG6, GGTLC2, DMAP1, CDK11A, SNRNP70,
CRNKL1, LCE1A, MED4, WDR82, KRTAP4-11, CCT8, PCBP1, UTP15, IFITM3, RBBP4, NAMPT, PRIM1, MCM2, MED6, SNRPD2, RAD51, EXOSC7, VPS28, GTF2B, CCNH, PSMA5, TRAPPC8, RHOQ, HINFP, NCBP2,
NRDE2, WRN, ZNHIT2, 729574, TBL3, ORC6, ATP6V1B2, RPL27, DDB1, HMGCR, MCM5, RPL22, CXXC1, PLK4, COPB1, POLR3E, CHEK1, EIF3A, NSA2, SNRPB, LIMS4, TAF1B, MARS1, CDK2, MEPCE,
FCF1, SRP19, ANAPC10, PSMD4, EXOSC9, GARS1, ZPR1, SLC16A1, WDR75, PELO, NOL8, POLR2G, PNO1, SPDL1, MRPL34, SDE2, RBBP5, CDC123, NUS1, TUT1, INTS9, PWP2, LYRM4, PRPF40A, AAMP,
ELAC2, GUK1, SPOUT1, PDPK1, VDAC1, ABT1, COPA, RPL18, NSF, BUD23, KPNB1, RPL14, UROD, TXNL4A, SF3A2, RUVBL1, RPS9, PSMC6, POLR2D, POLD2, FARSA, EIF3I, EIF2B3, DDX20, DDX10,
CHERP, CCT7, ADSS2, MED27, RPAP1, PRELID3B, CDC73, NUP155, SNUPN, NDUFB9, GRPEL1, NUDT21, GPN2, KARS1, POLR2H, RPL23A, SSRP1, SNRNP200, RFC4, RPS16, PSMD6, BUB3, UTP20, DHX36, EIF2B5,
RPL35, SLC35B1, DONSON, NUP88, CCNA2, H2BC9, ILF3, UTP11, NVL, CTNNBL1, WDR36, TBCB, CACTIN, FBXO5, PRPF4, EXOSC6, NAT10, NCBP1, RFC5, NOL6, TARDBP, HNRNPH1, NUCLEOLIN, PRPF38B, LCE1F,
KRTAP9-6, RABGGTB, POLR2L, SF3A1, WDR46, COPS2, RRM2, DDX6, SEC61G, INTS4, RNF113A, PMF1, RPL13A, DHX15, ATR, FARSB, SNRNP27, RBMXL1, BSG, CHAF1B, KIN, CENPE, RPLP0, XRCC5, EIF2B4,
UTP25, NCAPG2, DBR1, BMS1, RNF20, SMC1A, U2AF1, TNPO3, POP7, DDX18, POP1, CPSF2, RAD21, SYS1, TOMM22, SRRT, VCX2, SLC2A1, PSMD13, SMC4, ISG20L2, KRTAP9-4, EXOSC3, WDR77, MCM3AP,
POLA2, TRIAP1, COPZ1, SKA1, RPS13, ABCB7, SOD1, RPL4, NUP214, PSMB6, POLE2, H2BC4, DDX41, NCAPH2, INTS12, WDR73, MCM4, SDAD1, MVK, DPY30, CCT2, USP36, POLR2I, ATP6V1G1, INTS8,
UBE2C, PMF1-BGLAP, POLR1C, DEXI, CMPK1, LIAS, RRP9, PSMD14, NOC2L, GABPA, POLR2E, RPS14, CSTF3, ATP6V1H, PHAX, RPL7L1, MDM4, AKIRIN2, RABL2A, ISCU, WDR18, RBM14, CUL3, GPS1, SETD1A,
CLNS1A, RTF2, POLR2K, MPHOSPH10, SMC3, TAF10, PLRG1, BRIX1, NUP85, TRIP13, TOPBP1, DAD1, RPS27A, SAP18, ARFRP1, LETM1, SRSF11, CDIPT, DHX16, H2BC11, RINT1, UBA1, NKAP, FBXW11, POLD3,
PTP4A1, SPCS3, NPM1, TMEM183A, HNRNPC, EPRS1, RRP1, NOP14, PES1, ALG1L1P, WARS1, CIAO3, PRMT5, CDC26, PPP1R11, MAX, PABPC1, GOSR2, CRCP, PCBP2, ATP6AP1, PSMG4, AGAP7P, MTBP, CTAGE9,
RPS2, EIF3M, ETFRF1, DDX47, AMY1B, UBAP1, BRF2, PPIA, SSU72, TRIM49D1, TUBA1C, RPL35A, NAPA, HAUS7, FAM50A, RAB10, NGDN, NRF1, ATP6V1E1, USPL1, TBCD, PGD, RAD51C, NUDC, NUF2,
NUP43, MCM6, UTP4, ICE1, SYMPK, EIF5AL1, ZWINT, EIF3C, H3C13, EXOSC2, UBB, POLR3C, DCTN2, ARMC7, XRN2, EXOSC8, AP1G1, WDR3, CDC37, ANAPC1, MED28, SLU7, RIOK1, SACM1L, XRN1,
MZT1, GGPS1, USP10, POTEM, PLGLB2, VARS1, TFIP11, ELOC, ENY2, POLR1B, KRTAP5-11, RPS6, KRTAP5-6, H2AC16, DHFR2, NUP153, LIN52, CEBPZ, EAPP, POLE, CDIN1, LGALS9, DUXA, SNAPC2, CTR9,
GTF2E1, SSX4, EXOSC4, PPP2CA, LIMS3, THAP5, WDR70, RPA2, NDUFC2, ATP6V1C1, PGGT1B, HYPK, BOP1, SMG7, IK, MAGOH, ISY1, GTF2A1, PPP1R7, SKIC8, DDA1, LTV1, DUSP4, ZNF217, PMPCA,
SNAPC3, UBA2, STEEP1, PFAS, RBM19, EXOC3, GPI, PRR13, NOMO1, MED31, MASTL, PCID2, IL9R, INTS7, TUBGCP3, KNTC1, GEMIN6, ATP1A1, UBA6, RACGAP1, INO80, NAA10, BUD31, IPPK, NUP160,
NMD3, SIN3A, ETF1, LSG1, DDX39B, EIF1AX, PAXBP1, NHP2, NOL11, ELL, CRCT1, MDM2, BUB1B, EIF2S3, TPR, TOMM40, PSMB7, H2AC12, UAP1, EDC4, PNN, TRAPPC11, SPCS2, YAE1, TERF1,
VPS18, CRIPTO, TRPM7, DDOST, HYLS1, PSMA4, NUDT4, SUPT4H1, PFDN2, SUPT6H, TSG101, DCP2, TAF1C, MTOR, CHCHD4, WDR25, DNAJB6, THOC5, ZNF407, DNAJC8, GINS4, UPF1, AHCTF1, YJU2, PISD,
SMC5, PGAM4, ZNG1A, FIP1L1, MED30, MYBBP1A, UQCRFS1, TRAPPC5, DDX49, PSMD1, PSMD7, RNPC3, DNAJA3, ATP6V1D, POLR1E, POLR1H, ATP6AP2, NOPCHAP1, MAPK14, CDC6, INTS1, CHMP6, PDCD7, BRF1, PWP1,
ILF2, ANAPC4, PPP2R1A, SDHC, NCAPD3, TXN, BANF1, RBBP6, SBDS, TIPIN, NMT1, NOL10, GRWD1, CCDC59, DDX24, UTP6, TFDP1, UBE2N, CCNC, PRPF39, PRPF6, SMG1, CIAO2B, SPOP, NLE1,
MCRS1, GPKOW, MRPS21, YAP1, SKA2, TIMELESS, SMC2, ATL2, SMNDC1, WDHD1, RBMX2, NCAPG, PRPF3, ANAPC2, RTTN, H2AC15, SFPQ, WDR5, HAUS4, NOL7, RAE1, SFSWAP, INO80B, EIF2S1, CCT5,
KANSL2, H3-4, NBPF4, DNTTIP2, CTCF, AHCY, RFC2, THG1L, BACC1, TIMM13, RARS1, SLC20A1, SAP30BP, TMA16, LCE3D, PIGY, GOLGA6A, INTS6, UBE2H, SF3B4, GBF1, SNAPC4, METTL16, ELP4, RBBP8,
BTAF1, RGPD2, SRBD1, NDC1, RNMT, INTS2, H2BC13, TEDC1, GNL2, TARS1, GFPT1, ERCC2, RNGTT, GNL3L, KRTAP5-8, PSMC1, EWSR1, MIS12, HCFC1, COX6A1, MTREX, NACA, UBE2L3, NOL12, LTAP1,
ZNF492, ATIC, GTF2H2C, PRKRA, ARCN1, ALG2, POM121C, TUBGCP6, FAM32A, POP4, CDAN1, TRAPPC1, ATP6V0B, DCTN5, RBM18, PTBP1, POTEG, ESS2, PCF11, ARMC5, RFC3, KCMF1, NEDD1, NDUFB7, SYF2,
BPTF, PTTG1, NUP93, CCNB1, EIF3E, H2AC11, TP53RK, ZC3H18, ARHGEF5, NIPBL, HDAC3, COG3, GPN1, PSMG3, SPRTN, TRRAP, PTPN11, NHLRC2, PREB, RTCB, BCCIP, CSNK2B, KIF4A, GABPB1, PCYT1A,
SNAPC1, LSM14A, DYNC1H1, HAUS5, DNAJC17, FAM25A, RRP15, PAPOLA, RRAGA, NUP107, TRA2B, OTUD5, TTC1, YWHAZ, CDCA8, ZBTB17, ZCCHC9, CCT4, CTPS1, MVD, RPF1, MCM3, NDC80, NDUFAF1, GPHRA,
ZBTB35, WEE1, WSB2, GPN3, ANXA8L1, CENPC, UXT, HAUS8, UMPS, NOP9, AP2M1, BTF3, UBAP2L, ANAPC11, ZNF141, NDUFB3, POTEJ, ANKRD36, TMEM258, LGALS9C, TRAF7, ATP1B3, EIF5, UPK3BL1, ZNF207,
NOLC1, GEMIN7, ERVW-1, CENATAC, ALG11, PDGFRA, IPO9, NOL9, BRAP, DDX46, PKMYT1, EIF3H, SASS6, PRAMEF22, HIKESHI, ARID4B, RMI1, PPP1CB, LAMTOR3, ATP5MG, MCTS1, CDK12, GEMIN4, SRFBP1, TOMM20,
WDR12, HAUS3, RAMAC, EIF3G, TRIM49, MICOS10, COX17, CAND1, PDCD5, RPS10, DCLRE1B, AFG2B, PPA1, THOC7, GGTLC1, EP300, URB1, CNTNAP3B, ALDOA, INTS5, ZNG1C, SLC7A5, BCLAF1, MOCS3, KRTAP4-2,
CPSF6, TMX2, CYCS, METAP2, FBL, NRBP1, PNPT1, RPS19BP1, OTOP1, EBNA1BP2, NAA20, RFPL4A, ARHGAP11A, FECH, DPH3, PABPN1, TFRC, SLC9B1, YWHAE, CEP192, LDHA, KRTAP21-1, RAB1B, EIF2B1, BMP2K,
GEMIN8, NKAPD1, TIMM10, MSTO1, SMC6, STX18, CIAO1, RTF1, THAP1, SUDS3, DHODH, BANP, RFC1, EXOSC5, USP17L10, BCAS2, MMS22L, SSX2, PPIL4, VHL, CELSR2, TEX10, PIK3C3, SPDYE1, DCTN6,
VCF2, SRCAP, NDUFB4, EEF1B2, EIF2S2, NOB1, TINF2, RAC1, POLR1G, ACTB, RPL7A, PRC1, H2AJ, HEATR3, RPL38, MED17, LCE2D, KRTAP4-8, PGP, TAF12, TRAPPC2, KANSL3, PRPF18, METTL17, POLR1A,
RPE, SNRNP40, HMGA1, DR1, HARS1, C19orf53, THOC1, NUP62, NELFA, INTS3, DDX23, TRIM61, MAGOHB, FKBP1A, DDX11, ZNF574, YEATS4, SENP6, TRMT5, GMPPB, ATXN10, DSCR4, TTK, WNK1, RMP24,
LONP1, ELP1, ARPP19, TGS1, EIF3J, DCTN3, SCGB1C1, CENPK, NOTCH2NLA, TAF2, IMMT, RBM8A, H2BC6, PFDN1, WBP1, EHMT2, SHQ1, MRPS10, DDX52, WDR55, POLR3F, TUBE1, MRPS14, DIS3, CINP,
EXOC5, DNLZ, TXNL4B, OGDH, DENR, ERCC6-PGBD3, COQ4, ARHGEF35, LSM6, RBM22, STIL, DHX33, COX6B1, NOM1, ZNF320, SKIC2, NUBP1, FNBP4, PHF6, AP1S2, RRP12, IMP4, MED7, CENPW, SUGT1,
TUBGCP5, H2BC26, ARHGEF7, TAF1A, MYH9, MRPL35, PTMA, PNISR, UTP23, TMA7, RPP14, RHCE, AK4, GTF2H4, RPL26L1, H3C1, KRR1, OSTC, GEMIN5, KNL1, EIF4A1, HMGB3, SEM1, ZWILCH, WDR26,
CENPM, XCL1, NAA38, KRTAP5-1, IFNL2, RMP64, CDC40, PHIP, TAF1, SOX9, UBE2V1, MLST8, POLE3, IGF1R, SSB, H2AB1, BNIP1, KRTAP5-3, SMG5, ACTR3C, EEF2KMT, DNMT1, BOD1L1, DNM1L, ST3GAL1,
NOP10, CPSF1, LLPH, COXFA4, HK2, GTF2H1, TIMM9, ORC1, NCAPH, H2AC20, TAS2R46, KAT5, UBA3, VPS37A, NUP50, PTPA, SGO1, TSR1, CXCL2, SMARCA5, DNTTIP1, PQBP1, URB2, PELP1, YWHAG,
NUP98, BRAT1, UBE2NL, TFB2M, WDR48, TTF1, PPP4R2, CNOT7, KDM8, POMZP3, SNAPC5, TM2D2, VPS72, SAMM50, SINHCAF, GPX8, QARS1, ZMYM2, CLSPN, NUFIP1, SERBP1

Cells: SNU-1 (Gastric Cancer Cell Line)
Setup: Timecourse, 14 Days
Phenotype: cell proliferation
